Gene list: MGS942 Murine age8wk heart PTIP deletion with tamoxifen injection v WT GSE20570
Species: Mus musculus
Database: Enrichr library SysMyo Muscle Gene Sets
Study: GSE20570
Set type: genes differentially expressed in disease samples or models against controls
Resource: http://sys-myo.rhcloud.com/

Down-regulated or lower (155):
Sema5b, Kcna4, Arhgap9, Dnajb4, Hamp2, P4ha2, Poln, Htra1, Tesc, Osbpl3, F3, Socs2, Slc38a2, Hsd3b7, Ghr, Rbm3, Vegfa, Tmx1, Fastkd1, Srek1, Kcnip2, Clip4, Ntsr2, Plscr1, Alox5,
Chsy1, Mrln, Polr1e, Ccdc136, Lyve1, Nebl, Flvcr2, Mkx, Pknox2, Hopx, Nabp1, Aox3, Pdp1, Mgl2, Nhsl1, Pabpc1, Ppp1r3c, Eaf2, Srp19, Cers4, Rgn, Opn4, Chek2, Stc2, 2310040G24Rik,
B3galt1, Actr3, Mdga1, Fkbp5, Magi3, Frem2, Prxl2b, Eepd1, Epb41l4a, Kcnd3, Gja3, Slc31a1, Serpinb6b, Xrcc2, Cstf2t, Sorcs2, Tmeff1, Rftn1, Shank3, Tbc1d4, AI593442, Mrps11, Man1c1, Heg1, Cecr2,
Slc22a3, Cenpa, Gna12, Cited2, Kif6, Cd48, Cidea, Sel1l3, Srsf2, Dapk1, Impa2, Mtss1, Ubfd1, Slc1a1, Lsp1, Tnnt1, Slc38a4, Mapt, Trim13, Paxip1, Bank1, Emilin2, Opcml, Ddi2, Cd53,
Npm3-ps1, Mrpl18, Auts2, Ctnnal1, Tmem50b, Pkp4, Entpd6, Nt5dc3, Herc3, Cd74, Gmnn, Zfp207, Neto2, Upp1, C1qa, Kcne1, Ephb3, Memo1, Nos3, Gpc1, Acaa2, Myo5b, Hjurp, St3gal5, Mtm1,
Bsg, Slc7a4, Parm1, Fbp2, Corin, Ss18l1, Hbegf, Ddah1, Cacna1g, Baiap2l1, Sccpdh, Drc8, Adamts3, Hddc2, Foxred2, Glmn, Rgs7, Asf1b, Fbxo10, Ttc12, Metrnl, Ankrd28, Raph1, Lrrc1, Agt,
Cited4, Cap2, Myh6, Gm15972, Ccdc63
